Procainamide (hydrochloride)_HepG2/C3A
Homo sapiens, Harmonizome dataset Tahoe Therapeutics Tahoe 100M Perturbation Atlas

Procainamide (hydrochloride) perturbation in HepG2/C3A cell line (Tahoe Therapeutics)

Set type: drug perturbation
Association: gene-drug perturbation associations by differential expression of gene following drug perturbation
Measurement: gene expression by RNA-seq

Increased expression (100):
AKAP12 HSP90AB1 HSP90AA1 DCBLD2 CCL20 MT2A FNDC3B RPS6 PABPC1 MAP4K4 ITGA2 VMP1 VEGFA RTN4 MRTFA SERPINA1 C3 PCBP2 PRRC2C SNX9 JMJD1C ANKRD12 GOLGA4 ARHGAP9 PUM2
FCHSD2 NAMPT ACTR3 PCM1 AFDN PTPN12 ABCA5 SRPK1 PTBP2 ITGAV ZFP36 LRRC1 CAMK2N1 SLMAP DSPP PTBP3 UBA6 VPS54 RPL21 ANKRD11 TM9SF3 CCNL1 KDM2A RBM25 RNF19A
ARHGEF18 AHR SRSF11 PDIA3 EGLN1 ZMYND8 CRLS1 ID2 HIF1A HSPD1 DIDO1 KTN1 PUM1 TNFAIP3 PHLDA1 PRAG1 STAT1 NRIP1 ZNF292 PNN SRRM2 YME1L1 TRIP12 RNF145 BNIP3
DTNA UBE2K RAB18 GSK3B KDM6A EIF2AK2 TBK1 CHD1 ITCH PDS5B NUCKS1 OPTN PDS5A TPM3 CDK8 QKI TOP2A PDE4D LUC7L2 ELF2 DHX15 ARID4B AKAP13 UIMC1 DYRK1A

Decreased expression (100):
IGF2 FN1 FBF1 PLCB1 GPC3 PDLIM5 PEG3 SPTBN1 SAMD4A HSPA5 SERPINE1 SCD ASPH GPC6 CHST15 SDC4 GAPDH LOC112694756 CP RPS24 RALGAPA2 NKD1 RERE APOB TPT1
INTS6 TMEM123 ACSL4 ATXN1 EXT1 GMDS FAM107B PLOD2 NEDD9 LRMDA HSP90B1 EPAS1 CRIM1 PTTG1IP NPR2 IGF1R A2M SLC38A2 ZBTB20 TNS3 RALY EEF2 SNTB1 SMAD3 EHBP1
CANX NPAS2 LDHA PTPRK EIF4G3 TM4SF1 H1-0 ARF1 AHNAK HDLBP KDM3A DOCK4 ACTN4 RPL11 RPS27A PEG10 UGDH SOD2 NEDD4L GCLC ABTB3 ITPR2 FTL TFPI HDAC4
RPL4 PTPRN2 CADM1 SRGAP1 ACTG1 SELENOP RPLP1 STK17A KIF21A GNAS ANKHD1 AHSG ITIH2 GK FAM135A TNFSF14 SPTAN1 AGAP1 PTPRF RPL28 SEPTIN9 PHF3 RPS5 ZHX2 RPL34
